Organism: Mus musculus (genes given as human orthologs)
Source: Harmonizome dataset GEO Signatures of Differentially Expressed Genes for Gene Perturbations
Set type: gene perturbation
Association: gene-gene associations by differential expression of gene A following perturbation of gene B
Measurement: gene expression by microarray

Increased expression (203):
ABCG1, ADD1, ADGRA2, ADGRF1, AFAP1, ANKRD17, ANKRD2, ANKRD34B, ARL14, ARL15, ATF1, ATG10, ATG5, ATP5F1A, BAAT, BDP1, BHLHE40, C5, CACNA1S, CACNB3, CALHM4, CAPN10, CASP4, CCDC102A, CCDC122,
CCDC177, CDC14A, CDC16, CDK12, CEP120, CERS3, CFAP53, CHRAC1, CHSY3, CHTF18, CIRBP, CLIP4, CMPK2, CNIH3, CRYBB3, CSE1L, CTDNEP1, CTXN3, CXCL3, DARS1, DEDD, DERL1, DESI1, DGKH, DHRS13,
DNAH6, DTNA, DTWD1, DUSP13B, DUSP4, DYDC1, DYRK1A, EAF1, EIF1B, EIF2S3, F13B, FAM110C, FBXO11, FCN1, GAPDH, GDAP1L1, GDPD3, GHSR, GPX6, HARS2, HCN1, HNMT, HSPB9, HSPE1, HTATSF1,
HTR3A, IFI44, IFI44L, IFIT3, IFNAR2, INSYN2B, IRS2, ISLR2, ITPRIP, ITPRIPL2, KCNE3, KCNJ2, KHDRBS3, KIF7, KLHDC7A, KLK11, KREMEN1, LAMP1, LPAR4, LRCH2, LRP5, LRRC38, LRRC69, LUZP2, MAN2A1,
MAU2, MED28, MEGF10, METTL24, MIA2, MLF1, MMAB, MOB3A, MRPL49, MRPL54, MTMR11, MTSS2, MVB12A, MYOT, NCK1, NEK7, NINL, NME2, NSMCE1, NUF2, OAS1, OGDH, OGFRL1, ORMDL1, OVGP1,
PARP11, PARP8, PCDH17, PCSK1N, PDCD1LG2, PDE5A, PDE6G, PHYHIPL, PIAS3, PITPNB, PKHD1, POLE, PPP1CA, PRAM1, PRKX, PRORP, PRP4K, PRPF19, PTPRN2, RAB35, RABGEF1, RACK1, RASD2, RBM14, RCHY1,
RGS13, RHOG, RIPK4, RNF141, RNF222, SCN8A, SEMA4C, SEPTIN7, SERPINA5, SERPINF2, SH3BP2, SH3GL3, SLC13A1, SLC25A13, SLC7A1, SMAD1, SNAPC3, SOWAHA, SPINK4, SPINT4, SRSF11, SSR3, STK10, STMN3, STMN4,
STX8, SUMF2, SURF1, SUSD5, TECPR1, THNSL2, TIAM2, TLR3, TMCC3, TMEM130, TMEM164, TMEM168, TP53I11, TRIM40, TRIML1, TRMT10B, TTK, TTYH1, UQCRHL, WFIKKN1, YTHDF2, ZBED5, ZBTB11, ZFP14, ZMIZ2,
ZNF367, ZNF777, ZNF780A

Decreased expression (266):
AASS, ABAT, ABHD3, ACCSL, ACTL6B, ADAM32, AGTRAP, AMZ1, ANO4, AP5S1, AQP4, AQR, ARG1, ARHGEF10, ARHGEF10L, ARSJ, ASAH2, ATG9A, B3GNT4, BCO2, BLNK, BPIFA3, C1QTNF7, CABYR, CAPRIN1,
CASZ1, CCR10, CCR3, CD163, CD3E, CDK19, CDKAL1, CDX4, CELA2A, CELF2, CFAP299, CFHR1, CHST4, CHURC1, CLDN11, CLDN23, CLDN5, CLEC5A, CLNK, CNOT4, CNR1, CNTN5, CNTNAP4, CNTROB, COPS7A,
CPB2, CPM, CPQ, CRIP3, CRNKL1, CRYBA2, CST6, CWH43, CXCL17, CYP4F8, DCAF15, DCDC2C, DCTD, DHODH, DMBT1, DOCK10, EFHD1, EMX2, EPS15, ESYT3, ETV2, EZH2, FAM110A, FAM133B, FBXL13,
FGF10, FMO4, FRMD3, FUT2, G2E3, GADL1, GALNT9, GANAB, GBX2, GJB5, GJD4, GPR101, GPR35, GRIPAP1, GSTO2, HAAO, HAO1, HAO2, HDHD5, HEMGN, HPSE, HSP90B1, IFT122, IGSF10, IL33R,
IL34, IL6, IMP3, INCA1, IQCF5, IQCH, KCNA2, KCNC1, KCNE2, KCNS3, KCNV1, KCTD5, KL, KPNA6, KRIT1, KRT72, KRTAP11-1, KRTAP26-1, LAPTM5, LEF1, LEPROTL1, LHX2, LIPC, LRIT2, LRRC66,
LRRC8E, LTBP3, LYG2, LYL1, LYZL4, MAEL, MAGED2, MAL2, MAPK4, MDH1B, MED20, MGAT5B, MKRN2, MKRN3, MLANA, MOB1A, MOGAT1, MPP2, MRPS35, MRPS9, MRTO4, MTFMT, MYCBPAP, MYH8, MYLK4,
MYO1D, NCAPH2, NDFIP2, NEGR1, NEUROD6, NFKBIL1, NFYB, NHLRC1, NOG, NOL12, NOX4, NPB, NTF3, NUAK1, NXF1, PALD1, PBRM1, PCBD1, PCDH20, PCDHAC1, PCDHB4, PCIF1, PDIA5, PHLDB2, PI4KA,
PIGF, PLA2G12B, PLCB3, PLCXD3, PLEK2, PNPLA7, POLR1A, POSTN, PPP1R3D, PRELID3A, PRKD1, PRPS1, PTTG1, PTX4, PYGM, RAB44, RAB6B, RASEF, RASL10A, RC3H1, RELN, RGL3, RHOJ, RIPPLY2, RNF168,
RPL7L1, RPUSD2, SBNO1, SCG2, SEMA3G, SENP3, SERTM1, SGPP2, SLC11A1, SLC16A4, SLC16A5, SLC27A2, SLC35F3, SLC39A12, SLC43A1, SLC5A10, SLC5A11, SLCO1C1, SMARCA1, SPMIP10, SQOR, SRSF10, SYVN1, TACSTD2, TAS2R4,
TBCCD1, TBX1, TEAD2, TEX22, TGFB1I1, TGM3, TIMP1, TKTL2, TMEM225, TMEM44, TMEM61, TNNT1, TRAM1L1, TRAT1, TRIM72, TSPAN12, TSPAN15, TSPAN4, TSSK6, TUBG1, UBE2G2, UBXN11, UCMA, UMODL1, UNC79,
UNC80, USP26, WNT1, WNT3, ZBBX, ZBTB48, ZC3H3, ZFP57, ZFPM2, ZMAT5, ZMYND8, ZNF263, ZNF627, ZNF638, ZXDB, ZYG11B

Gene set: Ezh2_deficiency_GDS2717_141_mouse_lymph node T cells
Study: GDS2717
Link: http://www.ncbi.nlm.nih.gov/geo/query/acc.cgi?acc=GDS2717
